Organism: Homo sapiens
Source: Enrichr library LINCS L1000 Chem Pert
Set type: genes differentially expressed after treatment with a drug or compound
Resource: https://clue.io/

Up-regulated or higher (111):
ACACA, ACOX1, ADCK2, AFF1, AGER, AHCYL2, AKAP17A, AKAP9, ALDH3A2, ALMS1, AOX1, ARHGAP11A, ARHGAP28, ATP6V0A1, ATXN2L, BBIP1, BCLAF1, BICD2, BMP3, CAD, CARD10, CHD8, CHN2, CLCNKB, CNOT7,
COPS7B, COX7C, CPA2, CPSF7, CREB1, CREM, DCAF11, DLEC1, EI24, EID1, FGA, GFAP, GRM8, HOXB8, HUNK, HUS1, ID3, ID4, IDH2, IFNA14, IFNW1, IFT81, IGF2R, IGFALS, IL12A,
IL15, INPP5D, IQGAP1, ITGA8, ITGB4, ITIH4, KCND3, KCNK15, KIFC3, KLK13, KLRC3, KRIT1, KRT4, LMF2, MAB21L1, MAP4K5, MPP3, MYCBP, NHLRC2, NPAS2, NPHS1, NPM3, NR2F6, NR3C1, NR3C2,
NRF1, NRSN2, NRTN, PHC1, PKIG, PLGRKT, PPP1R9A, PRDM5, PRDM9, PROM1, PRPH, PSG3, RAB11A, RAB11FIP2, RADX, RRP1B, RTN3, SYNRG, TAF6, TBC1D1, TFPI, TGFB2, THEMIS2, THRA, TM9SF1,
TMEM161A, TMEM38B, TNK2, TRD, WASHC3, ZNF512B, ZNF79, ZNHIT6, ZSCAN18, ZSCAN2, ZWILCH

Down-regulated or lower (135):
ABHD2, ACAT1, ACKR2, ADAM10, ADAM23, ADH5, AHNAK, AICDA, AIDA, AKT3, ALOX12, ANGPT2, ANKRD36BP2, ANO2, ANXA11, ANXA5, ARHGDIA, ARID4B, ARMCX2, ARPC2, ARSB, ASB1, ATP8B4, ATXN8OS, AUH,
AZGP1P1, BABAM2, BCAT2, BSPRY, BTF3P11, CBR3, CCHCR1, CCN2, CCND3, CD28, CD47, CD63, CD84, CDC42, CDKN1C, CENPC, CES2, CHIC2, CHMP6, CLPTM1, CMPK1, COL9A2, CORO1A, CORO2A, CPNE3,
CYLD, CYP7B1, DAP, DAXX, DCAF8, DCTD, DEGS1, DENND1C, DMAC2L, DNAI2, DNALI1, DOK4, DOK5, DSG2, EED, EGFR, EML3, EPO, ERC2, FBXL6, FBXO5, FBXW4P1, FCER1G, FKBP4, FOXG1,
GABRA4, GCNT3, GDI2, GET1, GMFB, GNA12, GNPDA1, GPR31, GRID2, GRIN2C, GYS1, HAND2, HFE, HK1, HLA-C, HLTF, HNRNPH2, HNRNPH3, HROB, HTATSF1, IGHM, IL13RA1, IL16, INPP1, ITFG2,
JMJD6, KHDC4, KLF9, KLHL21, LDLR, LIPA, MAP2K5, MROH7, MTERF3, MTMR7, MYO1F, NOSIP, PAFAH1B3, PFKL, PGM1, PLAAT1, PLP1, PLSCR3, PLXND1, PRB1, PSMD2, PTK2B, PTPRA, PUM2, PVRIG,
RAB3GAP1, RFX5, RPN1, SEC61A2, SRC, STAT3, STAT5B, TIMM9, TWF2, ZNF586

Gene set: CPC006 EFO27 6H-BRD-K49371609-0.09
